# Abemaciclib_CHP-212

Organism: Homo sapiens
Source: Harmonizome dataset Tahoe Therapeutics Tahoe 100M Perturbation Atlas
Set type: drug perturbation
Association: gene-drug perturbation associations by differential expression of gene following drug perturbation
Measurement: gene expression by RNA-seq

Abemaciclib perturbation in CHP-212 cell line (Tahoe Therapeutics)

Increased expression (100):
NFAT5, P4HB, VCL, FAM107B, FMN1, ZSWIM6, BICD1, SEPTIN9, TLE4, TNFRSF19, PTPRD, HSPA5, EXT1, FNDC3A, PRKCA, DST, MRTFA, PEAK1, CLTC, KLHL13, DKK2, DNM3, DACH2, SIK2, FRMD5,
LINGO2, STAT3, ZMIZ1, VMP1, MMP16, PTEN, DGKH, MDM2, ZFAND3, TMTC2, MAP1B, ATP2B1, NPAS2, HSP90AA1, HSP90B1, PDLIM5, HIVEP2, NCAM2, GREM2, NRIP1, INTS6, PTPRK, PCBP3, SEC24D, SEC31A,
KCNMA1, COPA, REV3L, PRRC2C, PRKAR1A, LARGE1, TENM4, NR4A3, MED13, HOMER1, TCF12, NUFIP2, AOPEP, SLIT2, ARIH1, EPHA4, GOLGA4, LONRF2, ATP1B3, ASCC3, MALT1, HSPA8, HNRNPC, CHD9, HUWE1,
USP36, XPR1, PCDH15, CAMKMT, ITGA1, TRPS1, PTK2, MEF2A, ASH1L, CPEB4, MKLN1, SCFD2, AFF3, KMT2C, HSP90AB1, AP3B1, FLT1, GBE1, UBAP2, HSPD1, CNOT1, EIF3A, HDLBP, SIK3, HECW2

Decreased expression (100):
- IGF2 (insulin like growth factor 2)
- AKAP12 (A-kinase anchoring protein 12)
- DDX1 (DEAD-box helicase 1)
- ZBTB20 (zinc finger and BTB domain containing 20)
- VIM (vimentin)
- NALF1 (NALCN channel auxiliary factor 1)
- NRG1 (neuregulin 1)
- LSAMP (limbic system associated membrane protein)
- GAPDH (glyceraldehyde-3-phosphate dehydrogenase)
- NDRG1 (N-myc downstream regulated 1)
- PSD3 (pleckstrin and Sec7 domain containing 3)
- RPL23 (ribosomal protein L23)
- LIMCH1 (LIM and calponin homology domains 1)
- DPH6 (diphthamine biosynthesis 6)
- IGF1R (insulin like growth factor 1 receptor)
- AKT3 (AKT serine/threonine kinase 3)
- TMSB10 (thymosin beta 10)
- FBXL20 (F-box and leucine rich repeat protein 20)
- FAM13A (family with sequence similarity 13 member A)
- RPL35A (ribosomal protein L35a)
- TOP2A (DNA topoisomerase II alpha)
- CPED1 (cadherin like and PC-esterase domain containing 1)
- RB1CC1 (RB1 inducible coiled-coil 1)
- NREP (neuronal regeneration related protein)
- RPL38 (ribosomal protein L38)
- TPT1 (tumor protein, translationally-controlled 1)
- SLC38A2 (solute carrier family 38 member 2)
- BCAS3 (BCAS3 microtubule associated cell migration factor)
- RAD51B (RAD51 paralog B)
- RBPJ (recombination signal binding protein for immunoglobulin kappa J region)
- ANTXR1 (ANTXR cell adhesion molecule 1)
- CADM2 (cell adhesion molecule 2)
- SMARCC1 (SWI/SNF related BAF chromatin remodeling complex subunit C1)
- TNRC6B (trinucleotide repeat containing adaptor 6B)
- IMMP2L (inner mitochondrial membrane peptidase subunit 2)
- PHF3 (PHD finger protein 3)
- RPLP1 (ribosomal protein lateral stalk subunit P1)
- MAPK10 (mitogen-activated protein kinase 10)
- ACTG1 (actin gamma 1)
- FTL (ferritin light chain)
- COL3A1 (collagen type III alpha 1 chain)
- CDK19 (cyclin dependent kinase 19)
- KLHL24 (kelch like family member 24)
- MBNL2 (muscleblind like splicing regulator 2)
- ZNF292 (zinc finger protein 292)
- MBTD1 (mbt domain containing 1)
- DIAPH2 (diaphanous related formin 2)
- PNRC1 (proline rich nuclear receptor coactivator 1)
- GPC5 (glypican 5)
- MYCN (MYCN proto-oncogene, bHLH transcription factor)
- ST6GALNAC3 (ST6 N-acetylgalactosaminide alpha-2,6-sialyltransferase 3)
- SOS1 (SOS Ras/Rac guanine nucleotide exchange factor 1)
- RPS24 (ribosomal protein S24)
- RPS19 (ribosomal protein S19)
- AUH (AU RNA binding methylglutaconyl-CoA hydratase)
- AUTS2 (activator of transcription and developmental regulator AUTS2)
- RPL34 (ribosomal protein L34)
- TANC2 (tetratricopeptide repeat, ankyrin repeat and coiled-coil containing 2)
- TFDP2 (transcription factor Dp-2)
- IFI16 (interferon gamma inducible protein 16)
- PAN3 (poly(A) specific ribonuclease subunit PAN3)
- PTMA (prothymosin alpha)
- RPS27 (ribosomal protein S27)
- MARCKS (myristoylated alanine rich protein kinase C substrate)
- ASPM (assembly factor for spindle microtubules)
- OGA (O-GlcNAcase)
- RPL32 (ribosomal protein L32)
- KCNIP4 (potassium voltage-gated channel interacting protein 4)
- NEK7 (NIMA related kinase 7)
- RPL19 (ribosomal protein L19)
- RSF1 (remodeling and spacing factor 1)
- MIS18BP1 (MIS18 binding protein 1)
- UBR5 (ubiquitin protein ligase E3 component n-recognin 5)
- CSDE1 (cold shock domain containing E1)
- FRMD4A (FERM domain containing 4A)
- SCLT1 (sodium channel and clathrin linker 1)
- BNIP3L (BCL2 interacting protein 3 like)
- TENT5A (terminal nucleotidyltransferase 5A)
- RPS23 (ribosomal protein S23)
- IRF2BP2 (interferon regulatory factor 2 binding protein 2)
- ARID1B (AT-rich interaction domain 1B)
- FOXN3 (forkhead box N3)
- CENPF (centromere protein F)
- NPEPPS (aminopeptidase puromycin sensitive)
- AFMID (arylformamidase)
- RPL31 (ribosomal protein L31)
- SLC6A6 (solute carrier family 6 member 6)
- UBXN7 (UBX domain protein 7)
- COL1A1 (collagen type I alpha 1 chain)
- PACS1 (phosphofurin acidic cluster sorting protein 1)
- RPL7 (ribosomal protein L7)
- TBL1XR1 (TBL1X/Y related 1)
- CDH2 (cadherin 2)
- CLNS1A (chloride nucleotide-sensitive channel 1A)
- ATM (ATM serine/threonine kinase)
- XRN1 (5'-3' exoribonuclease 1)
- TBX2 (T-box transcription factor 2)
- CD36 (CD36 molecule (CD36 blood group))
- NME2 (NME/NM23 nucleoside diphosphate kinase 2)
- SLC6A15 (solute carrier family 6 member 15)
